Organism: Homo sapiens
Source: Enrichr library L1000 Kinase and GPCR Perturbations
Set type: genes differentially expressed after knockdown, knockout, mutation or overexpression of the named gene
Resource: https://clue.io/

Up-regulated or higher (300):
CTAGE1, DGKE, LILRP2, DPM1, ANKZF1, WAS, AUH, IFNA21, APAF1, LOC730227, KEAP1, MED6, USP9X, THAP11, PGGT1B, DROSHA, SCAND1, ST3GAL4, CYB5R3, SLC67A2, PFKFB4, UBE2D3, FAM168A, MUC7, CREBZF,
FOXD2, RBMXL2, MLNR, DNAI2, FUT7, CGREF1, GBF1, PHTF2, UBE2O, BTG4, PYGO1, H2BC11, SMCO4, MYCL, RRP7A, KRTAP1-1, GABPB1, LHCGR, ZNF549, ATXN3L, COX6A1, DHCR7, DNASE2, C14orf93, FKRP,
DHRS7, PRKAA2, AHCYL2, MAP3K14, MTNR1B, ZNF355P, NUDT7, ATF2, NDUFAF1, LSR, GPATCH4, SEC31A, DNASE2B, CLTC, AKR1A1, RPS23, PCYT1A, APOO, OSBPL1A, COG5, SLC5A4, ANKRD1, SF3A3, ABHD11, DND1,
RPL39, ZDHHC11, EXOG, NPR1, NHP2, AGFG1, PIK3CG, UNC93A, RSPH14, MCAT, CCDC33, HOXB8, TRAV8-3, UBN1, INTS3, ASCL1, TAS2R7, HRC, TMCO1, LYRM1, B9D1, ING2, OR2J2, ZNF391, SATB1,
RPL31, SLC5A7, OPRM1, LCOR, SRRM2, EDRF1, LHFPL6, FSTL3, CRYBA1, ZNHIT2, MORF4L2, CLEC16A, RASAL2, TUBA4B, HTN3, HERC2P3, TMEM214, SLC39A14, ZNF41, TRADD, KRTAP4-7, FOXL1, KDSR, MYB, MCF2L2,
PPEF2, GPR39, SMIM2, BCKDHB, ATP2B3, RAD23A, ACOT7, MUSK, IFNA6, ATOX1, PDCD11, H2AC4, XYLB, DCPH1, SPO11, MSL3, KRT75, SLC6A2, FAM149B1, CDC123, CMTR1, RRAD, SLC43A1, SLCO5A1, VIP,
ARHGAP26, MTMR6, IKBKE, CLEC4E, COASY, GLP2R, RPL7, OPA3, DOCK5, EIF3F, RCC1L, PPARA, SNTG2, SNTB2, STAT5B, ZNF287, CHRNB3, PSMG2, SPOP, NSUN7, SIRT4, AAAS, CKAP4, SLC6A20, GCFC2,
HSPBP1, LMTK1, ALG3, ADRA1B, RPS6, AAMP, LOC100129250, PAFAH1B2, KIAA0087, KLHL24, SIVA1, ADARB2, AGFG2, FASTKD4, KCNJ13, SMR3A, GABRG3, SLC18A2, BTK, ZNF556, NSD3, RNF32, UQCRC1, PACRG, GUF1,
CEP250, ENDOG, IDE, HK2, TMEM160, SCNN1G, HSPA9, QTGAL, PJA1, FOXO1, SPX, HEXA-AS1, NDUFB11, GPR32, ACTR8, H2BC10, ALDOC, EIF2B5, RAB4A, XAB2, HRH4, TFAM, SYNJ2, HMGN5, CDC20,
CIITA, ATP13A2, ANKHD1, ZNF592, TMEM121, MEG3, DDT, VARS1, B4GALT2, UTP18, GTSE1, MAK, NXT1, OBP2A, PREP, DUSP22, FRK, OR12D2, COQ8A, SOX30, NR3C1, IL1R2, MTUS2, EVI5, PPP1R12A,
MAP2K3, NFKB2, RALGPS1, IDI1, LRP1B, PCDHB11, PPAT, ADGB, LINC00474, S1PR2, CTIF, PEX5L, IL17RC, SLC7A6, AQP8, FLJ11710, MRS2, BTN2A2, BMP8B, TFEB, SEZ6L, IFNA2, LINC00837, GPR135, CCDC22,
RAPSN, C11orf24, MKRN3, AKIRIN2-AS1, GARNL3, ABHD18, MBP, SLC36A1, H1-2, ZMPSTE24, GNAT1, RIOK2, MLLT3, HTATIP2, B3GALT1, FBXL2, RFPL1, IL22, CCDC170, ROS1, ALDH1A1, ID2B, DRD3, PABPC3, GNA12

Down-regulated or lower (300):
FBXO24, PSMD8, PRY, ST8SIA3, DHX32, PSMA1, ITGB3, PAGR1, RAB40AL, NVL, SLC34A1, PLEKHA5, MLL4, CD44, TMSB4Y, HTR3B, MMRN2, CDK13, ZNF669, KCTD13, SHC1, COLQ, DBN1, BRSK2, SSH1,
ENY2, CNTFR, MLC1, RBM15B, MPL, CHRM4, FEZ1, RAG1, CNOT4, COQ7, STMN2, CDH8, ATF7IP2, IL5RA, CDKL3, CD207, GPR4, BECN1, MAN1A2, BMP7, OCLM, LOC81691, PLEKHA8P1, PYCARD, GP9,
MPZL2, PIAS1, CYCS, SSTR1, POLR1E, OTOF, RBMX, MAPK8IP1, PILRB, PAX1, TMEM238L, GINS1, FLRT3, EGOT, MCPH1, ST20, GPR107, APOLD1, COIL, FRS3, TIMELESS, ELP6, KCNC1, PPIL6, TOR1A,
DUS4L, GPR75, FLT1, GUCY1A2, ZNF410, HCG4B, ZKSCAN4, PP14571, SLC14A1, NEK3, IREB2, TPH1, ADCK2, RAP1B, DOCK9, LOC282997, SLC5A2, ZBTB44, ADPRM, ZSCAN32, ABCB11, WNT2B, RRM2, RMDN3, KCNN1,
NINL, GLE1, PSMA5, NOX4, KIAA0319L, RCL1, ARHGEF17, TULP1, CTLA4, GTF2B, FBXW7, CRK, LY9, LOC100134713, SURF2, PPEF1, C1orf116, HTR7, MYO1B, FLAD1, DKK2, MMP26, FETUB, PPWD1, DCAKD,
CNIH4, FZD8, ERAP1, CNNM1, MIP, PROS1, SLC67A1-AS, CD40LG, ZNF350, SLC20A2, ULK2, NF1, CLBA1, FAM131B, APOC1, OR2H1, CUL4A, GON4L, RSL24D1, AMH, PSPN, PMEPA1, PIGL, GSN-AS1, ERG,
CNTN5, MAGEH1, GDPD5, VEGFD, PVT1, ITPKB, CRYGA, TOE1, CHODL, SLC1A6, OR7E156P, PKLR, CCRL2, RAB21, APEX2, NTRK1, ZER1, TDRD3, PEX11B, CA5B, BABAM1, LTA4H, LLPH, LPAR4, CASP10,
ZNF185, RNF25, PPP2R3A, CASKIN2, GALT, GRB7, GZMH, PATZ1, TSPO2, EPB41L4A, LOC100272228, RBM34, IGF2BP3, P2RX3, ITGAX, LPL, SCGB1D1, CGA, TBCC, HBP1, SYT1, FGF5, LOC220077, MAST3, STX2,
GBX2, CEP164, YPEL1, H2BC6, REL, FHL1, PRDM5, ITGA2, RFPL2, IHH, ZBTB39, ZNF75D, NOS1, KLK3, SLC66A3, AKT2, EDNRB, NOVA2, PSG11, LIG3, TJAP1, DRP2, IQSEC3, C3orf18, GID4,
TRPM8, ZNF174, RABEP1, MIR9-1HG, POGK, TRIB3, SZT2, CHM, FANCG, BCL2L1, PLEKHM1, EIF3J, SHC3, PKD1L1-AS1, SDC1, MIR22HG, ARSD, CTSF, HMGN2, WASHC3, MFNG, INPP5J, MYO9A, CZIB, KIF25-AS1,
HTR1B, LOC728855, HPGD, ABCA3, ZNF24, CENPU, ATP5PB, SCN10A, VPS28, TBC1D8, MORF4L1, SARS1, ARHGEF15, HS3ST2, EPHA1, KCNA1, QRICH1, KIAA0513, EPB41L4A-DT, EPB41, LZTS1, AUNIP, NDRG4, PHF24, MED13,
PAFAH2, PTGS2, TRPA1, YIPF3, SFT2D2, RAD54L, LRRC37A4P, PSMC3IP, NALF1, ZNF778, KIR2DL1, GPC5, KLF17P1, CTH, DNAH2, PLXNA2, RC3H2, C1orf21, GPR37L1, ZNF467, DIAPH2, SNPH, ECM2, MAP3K20, ARMCX4

Set: GABRB3 knockdown 96h HA1E
